Gene list: LJP006 A549 24H-ZSTK-474-3.33
Species: Homo sapiens
Database: Enrichr library LINCS L1000 Chem Pert
Set type: genes differentially expressed after treatment with a drug or compound
Resource: https://clue.io/

Up-regulated or higher (85):
- ABCC3 (ATP binding cassette subfamily C member 3)
- AGTR1 (angiotensin II receptor type 1)
- AKAP12 (A-kinase anchoring protein 12)
- ANXA4 (annexin A4)
- APOD (apolipoprotein D)
- AZGP1 (alpha-2-glycoprotein 1, zinc-binding)
- BEX1 (brain expressed X-linked 1)
- BTG1 (BTG anti-proliferation factor 1)
- CAV1 (caveolin 1)
- CAV2 (caveolin 2)
- CCN2 (cellular communication network factor 2)
- CCND2 (cyclin D2)
- CHN2 (chimerin 2)
- CSGALNACT1 (chondroitin sulfate N-acetylgalactosaminyltransferase 1)
- CYBA (cytochrome b-245 alpha chain)
- CYBRD1 (cytochrome b reductase 1)
- CYP1B1 (cytochrome P450 family 1 subfamily B member 1)
- DCLK1 (doublecortin like kinase 1)
- DCN (decorin)
- DEPTOR (DEP domain containing MTOR interacting protein)
- DLX2 (distal-less homeobox 2)
- DUSP4 (dual specificity phosphatase 4)
- EFEMP2 (EGF-like fibulin extracellular matrix protein 2)
- FCGRT (Fc gamma receptor and transporter)
- GALC (galactosylceramidase)
- GJA1 (gap junction protein alpha 1)
- GRN (granulin precursor)
- GSAP (gamma-secretase activating protein)
- GSTM3 (glutathione S-transferase mu 3)
- H2AC6 (H2A clustered histone 6)
- HBP1 (HMG-box transcription factor 1)
- HEBP1 (heme binding protein 1)
- HGSNAT (heparan-alpha-glucosaminide N-acetyltransferase)
- HLA-E (major histocompatibility complex, class I, E)
- ID4 (inhibitor of DNA binding 4)
- IFI16 (interferon gamma inducible protein 16)
- IGF1R (insulin like growth factor 1 receptor)
- IRS2 (insulin receptor substrate 2)
- ITGA6 (integrin subunit alpha 6)
- ITPR3 (inositol 1,4,5-trisphosphate receptor type 3)
- KCTD12 (potassium channel tetramerization domain containing 12)
- KIZ (kizuna centrosomal protein)
- LDLR (low density lipoprotein receptor)
- LDLRAD4 (low density lipoprotein receptor class A domain containing 4)
- LEPR (leptin receptor)
- LGALS3BP (galectin 3 binding protein)
- LGALS8 (galectin 8)
- LTBP3 (latent transforming growth factor beta binding protein 3)
- LXN (latexin)
- MAFF (MAF bZIP transcription factor F)
- MAGED2 (MAGE family member D2)
- MMP7 (matrix metallopeptidase 7)
- NPEPL1 (aminopeptidase like 1)
- NT5E (5'-nucleotidase ecto)
- OPN3 (opsin 3)
- ORAI3 (ORAI calcium release-activated calcium modulator 3)
- P4HTM (prolyl 4-hydroxylase, transmembrane)
- PBXIP1 (PBX homeobox interacting protein 1)
- PIK3IP1 (phosphoinositide-3-kinase interacting protein 1)
- PLSCR4 (phospholipid scramblase 4)
- POLD4 (DNA polymerase delta 4, accessory subunit)
- RARRES1 (retinoic acid receptor responder 1)
- RNASE4 (ribonuclease A family member 4)
- RNASET2 (ribonuclease T2)
- SERPINA3 (serpin family A member 3)
- SERPINB9 (serpin family B member 9)
- SH3BGRL (SH3 domain binding glutamate rich protein like)
- SLC1A1 (solute carrier family 1 member 1)
- SLC38A2 (solute carrier family 38 member 2)
- SMAD3 (SMAD family member 3)
- SORBS2 (sorbin and SH3 domain containing 2)
- SOX4 (SRY-box transcription factor 4)
- SOX9 (SRY-box transcription factor 9)
- SSPN (sarcospan)
- TFPI (tissue factor pathway inhibitor)
- TGM2 (transglutaminase 2)
- TIMP1 (TIMP metallopeptidase inhibitor 1)
- TIPARP (TCDD inducible poly(ADP-ribose) polymerase)
- TM4SF1 (transmembrane 4 L six family member 1)
- TMT1A (thiol methyltransferase 1A)
- TRAPPC6A (trafficking protein particle complex subunit 6A)
- TSPAN8 (tetraspanin 8)
- TXNIP (thioredoxin interacting protein)
- YPEL5 (yippee like 5)
- ZBTB20 (zinc finger and BTB domain containing 20)

Down-regulated or lower (33):
KRT5, GRWD1, AURKA, KPNA2, PI3, CALM1, PHGDH, CCNF, TYRP1, CDC25A, PRAME, ACOT7, S100A2, TRIP13, CSTA, EXOSC4, IL1RN, ASNS, AUTS2, PRPF4, CRABP2, MYBL2, SPINK5, DHRS2, LMO4,
MMP9, CCNA2, S100A8, S100A9, ABHD6, TARS1, PFN2, MIS18A
